Organism: Homo sapiens
Source: Harmonizome dataset Carcinogenome Chemical Perturbation Carcinogenicity Signatures
Set type: small molecule perturbation
Association: gene-small molecule perturbation associations by differential expression of gene following small molecule perturbation
Measurement: gene expression by L1000 assay

Increased expression (29):
- INPP4B (inositol polyphosphate-4-phosphatase type II B)
- LPAR2 (lysophosphatidic acid receptor 2)
- RPP38 (ribonuclease P/MRP subunit p38)
- CHMP6 (charged multivesicular body protein 6)
- ADGRE5 (adhesion G protein-coupled receptor E5)
- GPER1 (G protein-coupled estrogen receptor 1)
- LCN2 (lipocalin 2)
- IDE (insulin degrading enzyme)
- CCNF (cyclin F)
- NFATC4 (nuclear factor of activated T cells 4)
- PFKL (phosphofructokinase, liver type)
- MOK (MOK protein kinase)
- CIAO3 (cytosolic iron-sulfur assembly component 3)
- MYLK (myosin light chain kinase)
- GARRE1 (granule associated Rac and RHOG effector 1)
- POLE2 (DNA polymerase epsilon 2, accessory subunit)
- PRR15L (proline rich 15 like)
- ABCC5 (ATP binding cassette subfamily C member 5)
- TOP2B (DNA topoisomerase II beta)
- ST3GAL5 (ST3 beta-galactoside alpha-2,3-sialyltransferase 5)
- NMU (neuromedin U)
- NOTCH1 (notch receptor 1)
- DPEP1 (dipeptidase 1)
- E2F2 (E2F transcription factor 2)
- PSMA5 (proteasome 20S subunit alpha 5)
- PPARG (peroxisome proliferator activated receptor gamma)
- ICAM1 (intercellular adhesion molecule 1)
- S1PR4 (sphingosine-1-phosphate receptor 4)
- ZFP30 (ZFP30 zinc finger protein)

Decreased expression (20):
- LDHD (lactate dehydrogenase D)
- HERPUD1 (homocysteine inducible ER protein with ubiquitin like domain 1)
- MAP7 (microtubule associated protein 7)
- TLCD3A (TLC domain containing 3A)
- CCDC86 (coiled-coil domain containing 86)
- ST6GALNAC2 (ST6 N-acetylgalactosaminide alpha-2,6-sialyltransferase 2)
- TARBP1 (tRNA guanosine 2 -O-methyltransferase TARBP1)
- CDC25B (cell division cycle 25B)
- MAP4K4 (mitogen-activated protein kinase kinase kinase kinase 4)
- MAPK13 (mitogen-activated protein kinase 13)
- THAP11 (THAP domain containing 11)
- LSM5 (LSM5 homolog, U6 small nuclear RNA and mRNA degradation associated)
- UGDH (UDP-glucose 6-dehydrogenase)
- ZNF586 (zinc finger protein 586)
- RALA (RAS like proto-oncogene A)
- SNX11 (sorting nexin 11)
- TRIB3 (tribbles pseudokinase 3)
- HSD17B11 (hydroxysteroid 17-beta dehydrogenase 11)
- DNAJA3 (DnaJ heat shock protein family (Hsp40) member A3)
- SLC7A5 (solute carrier family 7 member 5)

Gene list: CRCGN012_HEPG2_24H:E19
telone ii 40.2 um perturbation at 24 h in HEPG2 (Carcinogenome)
